Organism: Homo sapiens
Source: Harmonizome dataset LINCS L1000 CMAP Signatures of Differentially Expressed Genes for Small Molecules
Set type: small molecule perturbation
Association: gene-small molecule associations by differential expression of gene following small molecule perturbation
Measurement: gene expression by L1000 assay

Increased expression (115):
1060P11.3, ABLIM1, ACAT2, ACLY, ADD3, AHNAK2, ALDOC, ANK2, ANO10, ANXA3, AREG, ARG2, ARHGEF2, ASNS, ASS1, ATF3, ATF4, AUTS2, BASP1, BNIP3L, CCNB1IP1, CCNG2, CD24, CDKN1A, CEACAM5,
CEACAM6, CLDN3, CTSK, CYP51A1, DACH1, DCLK1, DDIT3, DDIT4, DHCR24, DHCR7, DPYSL2, DUSP4, EBP, ELOVL6, ENO2, FABP7, FADS1, FADS2, FDFT1, FDPS, FHL1, FN1, FOXO3, FTH1, GADD45A,
GARS1, GDF15, GRIA2, HMGCR, HMGCS1, HMOX1, HSD17B7, HSPA6, IDH1, IDI1, IER5, INSIG1, KLHL24, KRT19, KRT23, LDLR, LIPG, LPIN1, MSMO1, MXI1, MYH11, NIBAN1, NRN1, NSDHL, NUPR1,
PAM, PCK2, PHGDH, PLAT, PLCB4, PNMA2, PRSS8, PRUNE2, PSAT1, RAPGEF5, RNF128, S100A14, S100P, SC5D, SCD, SCD5, SDCBP, SERPINE2, SGK1, SLC2A6, SLC38A2, SLC7A11, SNHG32, SOX9, SQLE,
ST6GALNAC2, STC2, STMN2, TAC1, THBS2, TIMP1, TRIM2, TSC22D3, TUBB2B, UGT2B28, VAT1, VCAN, VEGFA, WSB1, YPEL5

Decreased expression (21):
CDC25A, CDC45, CDK1, COL4A5, DNAJC9, EFHD1, FAIM, FEN1, IGKV1-5, PLK1, PPIF, PSMD1, RRM1, SDC2, SELL, SHCBP1, SLC4A1, SUV39H1, TOR1A, TUBB2A, ZWINT

Gene list: BRD-K93480852_-666_MCF7_24.0_h_10.0_um
